Set: S0-EE-Y6LH_0.1uM
Species: Homo sapiens
Database: Harmonizome dataset NIBR DRUG-seq U2OS MoA Box Gene Expression Profiles
Description: Dose=0.1uM, PF 6767832, M1 postive allosteric modulator targeting CHRM1 (Novartis, 118663155)
Link: https://pubchem.ncbi.nlm.nih.gov/compound/118663155
Set type: drug perturbation
Association: gene-drug perturbation associations by differential expression of gene following drug perturbation
Measurement: gene expression by RNA-seq

Increased expression (1):
- APRT (adenine phosphoribosyltransferase)
